Set: CDC6
Species: Homo sapiens
Database: Harmonizome dataset LINCS L1000 CMAP CRISPR Knockout Consensus Signatures
Description: cell division cycle 6. The protein encoded by this gene is highly similar to Saccharomyces cerevisiae Cdc6, a protein essential for the initiation of DNA replication. This protein functions as a regulator at the early steps of DNA replication. It localizes in cell nucleus during cell cyle G1, but translocates to the cytoplasm at the start of S phase. The subcellular translocation of this protein during cell cyle is regulated through its phosphorylation by Cdks. Transcription of this protein was reported to be regulated in response to mitogenic signals through transcriptional control mechanism involving E2F proteins. [provided by RefSeq, Jul 2008] (NCBI Entrez Gene Database, 990)
Link: https://ncbi.nlm.nih.gov/gene/990
Set type: gene perturbation
Association: gene-gene associations by differential expression of gene A following perturbation of gene B
Measurement: gene expression by L1000 assay

Increased expression (250):
BMP4 PTGS2 TGFBI LTF LGALS1 CXCL9 PCP4 GPX3 RHOBTB3 TMEM158 PRKAR2B DNAJA3 TGFB1 RNF167 CNN3 SCD ALDH7A1 CFB SSBP2 MGP ID1 PFN2 RAPSN FABP4 G6PD
NPY NIBAN1 ACSL3 CHI3L2 LYZ PLK2 FGL2 ENC1 CHI3L1 PROM1 CD36 CTSH FN1 NRGN ST6GAL1 OLFML2A ACAT2 AZGP1 IDO1 SDC2 TRIB2 SOX9 PHACTR2 SPTSSA CD74
TM4SF1 RAD23B FASN H1-2 RTN1 KAZN CXCL10 PTK2 TMT1A FCER1A DYNLL1 FKBP1B PTK2B FABP5 ARPP19 LPAR6 CHST2 GUCY1A1 SAT1 PLOD2 PSTPIP2 CPB1 SPRED2 TNC DLEU1
CXCL14 TSPAN7 IDH2 TSPO AHR CRABP2 PXDC1 PLEKHF2 SERPINA1 NPM3 ZIC1 JCHAIN KANK1 CPE GCLC CST3 DNASE1L3 MN1 FGR G0S2 EPHX1 CLIC4 PMP22 COBLL1 MSMO1
EMP3 NIPSNAP2 NDFIP1 SPOCK1 CUX2 NMU HSPB1 LSS ITGAE GGH SLC5A6 SERPINF1 NMB PLBD1 ENO2 RHOB ID3 NRN1 ADK EFNB2 CACNA1A CCND2 RNASE6 DGKZ LYN
PKM CCDC47 GJA1 SC5D DBF4 ELOVL5 TMSB15A PEA15 AMD1 CHP1 AUTS2 FCER1G YME1L1 ATP13A3 CCDC86 SMURF2 C1orf54 MAP2K1 KLF9 SORBS2 SPRY1 MAOA RPA3 PLA2G2A FHL1
PLEK SERPINI1 CD300A GLUL METTL5 P3H2 LDB2 GNG10 BEX4 CDC42EP3 CXCL13 AGT CRLF1 RERE TSPAN13 DHCR7 IGFBP2 CCNC CPVL LMO2 SLC25A14 APOC1 HTRA1 NAMPT RIDA
A2M KDELR2 GUCY1B1 LRRC17 CROCCP2 KIF20A P4HA1 PEG10 GNAQ CD302 CP NOTCH1 KLHDC3 PLAAT4 ENG NNAT RAP1A BIN2 PPP1R2 SNX10 ARB2A CEP70 HLA-C SQLE KCND3
ANKMY2 CLEC10A ADAM9 HOXB2 ZNF395 STAM CHST1 HIRA EYA1 CLEC2B DACH1 ING3 BCL11A EXPH5 PDE4A FZD4 APMAP IDI1 ROCK2 PDE8B FAM234B OLFM4 DCK PGF DLGAP4
PDP1 PTPA EFHD2 CBX6 SERPINA7 ZEB1 TAC1 NPTN IGSF6 SPARCL1 PGC BCAT2 CA11 TGM2 H1-0 RASA1 FRY UCP2 UBP1 PLPP3 EIF1AX ANPEP STAG2 H2AX LDLRAD4

Decreased expression (249):
WASHC4, HOXC6, BHLHE41, SCGB1D2, MUC5B, SPINK1, IFI27, SCGB2A2, MAGEA3, SCGB2A1, TCN1, GUCY2C, TFF1, CARMIL1, HOXB7, GATA6, TSPAN8, HAL, TFF3, F2RL1, ADO, S100A7, EGR1, EEF1A2, ISG20,
INSR, GULP1, IFI6, CHAC1, DEFB1, SLC1A1, MYRF, OAS2, EGR3, SPRR2B, TM4SF4, CRIP1, KRT81, GCNT3, MME, CEACAM5, MAGEA12, MFAP3L, RAMP1, GAS1, SERPINA5, KLF6, CASP2, RASSF2, RHOF,
PAPPA, SLPI, MAGEA1, COL14A1, KLK10, HOXB6, ELF3, ISG15, HMOX1, SLC12A2, PI3, MAMLD1, FGFR1, HPGD, CLEC11A, CCNA2, POPDC3, LY6D, LGALS4, IER2, COL15A1, VNN1, EGR2, OAS1, COL10A1,
NVL, RBBP4, CXCL12, BPHL, PLCB4, MFAP5, LAMA2, DSP, PCSK5, SYT1, GREB1, RNASET2, EIF1AY, CXCL5, MX2, DCN, LDB3, NPIPB3, RIGI, AMIGO2, RPS26, CRCT1, EIF2S3, MARCKS, ARL14,
HEPH, ATP10B, CD81, PDZK1IP1, OSR2, ALDOB, DNAJC12, VPREB1, THBS2, COQ8A, MX1, ZDHHC11, LGR4, RELB, C7, TST, SERPINB4, IFIT1, PTK6, CCN4, SSPN, HSP90AA1, SPRR1A, FBLN5, PIM1,
FA2H, ANK2, CHGB, CDKN1A, RRAS2, CFD, SLC67A1, B4GALT4, KRT14, SPRR1B, OAS3, IGF2BP3, PPFIBP2, BRCA1, ASS1, DSG1, TTC39A, THBS1, RHCG, HTR2B, CD79B, IL36G, TRIM36, HERC5, SERPINB5,
KRT1, TMEM176B, SLC30A1, NAV3, CLDN10, BTG1, LINC00623, MMP19, SEL1L3, ME1, KLK13, LEFTY1, CALML5, EPB41L3, OPTN, TRIM38, AATF, TRIM16, TIMM17B, IFIT3, CDH17, FBXO11, P2RX4, SULT1C2, DSC1,
CXCL8, SCEL, HEATR1, CYB5R2, PPFIBP1, LRRN3, ALPP, AMDHD2, MLXIP, SOX4, WDTC1, MEG3, TYRP1, PAWR, NPTX2, CEBPA, TM4SF20, WT1, RNF125, KBTBD11, SRPX2, ACTA2, DSG3, SPINK5, BIRC3,
XPO7, LMCD1, PRKD1, JADE2, ANKRD11, UPP1, EPHX3, SERPINB3, ZFP36, PEBP1, SCCPDH, HSD3B2, COX4I1, CNTN1, HSD11B2, PLPP2, UGT8, FOXL2, PRSS21, CRISPLD2, PCDH9, AKR1B10, MUC4, GBA1LP, PSAT1,
TKTL1, STATH, FMO1, BPGM, SLC39A8, SCNN1A, OAZ1, OLFML3, ELANE, PUF60, TP53I3, LAMC2, FERMT1, MISP, PODXL, SAMD9, EPPK1, AIM2, BCAS1, DDX3Y, ANXA9, PAPSS2, RRAD, MKNK2
